Organism: Homo sapiens
Source: Enrichr library LINCS L1000 Chem Pert
Set type: genes differentially expressed after treatment with a drug or compound
Resource: https://clue.io/

Up-regulated or higher (66):
GADD45A PTPRC ARHGDIA P4HTM APLNR NOTCH1 CDK1 CCDC59 LEPR POGLUT2 ADAR CCT6A ARID1A PPIL2 DYNC1LI1 GK GNAQ TCP10L3 GHR KAT8 CCR9 CEP85 NPM1 CIAO3 CCDC144A
COL11A2 TMEM97 DNAH3 COL18A1 GOLGA1 ADH5 ABCA6 APOE AURKA APOOL TTC23 C11orf71 HSPH1 DYNLL1 ASCC3 ABCA5 STUM GDF10 ANKRA2 ZNF586 ACOT11 NUBP2 BEST2 PRCP ASIC2
C1QA CDO1 FOXC2 EPS8L1 AHCYL2 CA5BP1 SLCO5A1 HSP90B1 DNAH6 SPAG7 ARL4C PLS1 CA12 DICER1 CHMP6 C1QB

Down-regulated or lower (67):
- EED (embryonic ectoderm development)
- ATP9A (ATPase phospholipid transporting 9A)
- PIGB (phosphatidylinositol glycan anchor biosynthesis class B)
- TRAPPC6A (trafficking protein particle complex subunit 6A)
- TUBB6 (tubulin beta 6 class V)
- GUCA2A (guanylate cyclase activator 2A)
- IL21R (interleukin 21 receptor)
- ASGR1 (asialoglycoprotein receptor 1)
- KLF9 (KLF transcription factor 9)
- CYP2A7P1 (cytochrome P450 family 2 subfamily A member 7 pseudogene 1)
- HUS1 (HUS1 checkpoint clamp component)
- GPR137 (G protein-coupled receptor 137)
- AGK (acylglycerol kinase)
- SHB (SH2 domain containing adaptor protein B)
- PHC1 (polyhomeotic homolog 1)
- ARID5B (AT-rich interaction domain 5B)
- CHRNA4 (cholinergic receptor nicotinic alpha 4 subunit)
- LINC01565 (long independently transcribed non-coding RNA 1565)
- GPR161 (G protein-coupled receptor 161)
- NUP93 (nucleoporin 93)
- FBXO11 (F-box protein 11)
- TM2D3 (TM2 domain containing 3)
- KCNJ12 (potassium inwardly rectifying channel subfamily J member 12)
- CHML (CHM like Rab escort protein)
- METRN (meteorin, glial cell differentiation regulator)
- PDE4DIP (phosphodiesterase 4D interacting protein)
- P2RY13 (purinergic receptor P2Y13)
- ACTR5 (actin related protein 5)
- ERG28 (ergosterol biosynthesis 28 homolog)
- VPS72 (vacuolar protein sorting 72 homolog)
- MOG (myelin oligodendrocyte glycoprotein)
- ZMYM2 (zinc finger MYM-type containing 2)
- HRH3 (histamine receptor H3)
- CEP43 (centrosomal protein 43)
- DMAC2L (distal membrane arm assembly component 2 like)
- CLEC4M (C-type lectin domain family 4 member M)
- ADARB1 (adenosine deaminase RNA specific B1)
- SPTAN1 (spectrin alpha, non-erythrocytic 1)
- ASB9 (ankyrin repeat and SOCS box containing 9)
- ATP2A3 (ATPase sarcoplasmic/endoplasmic reticulum Ca2+ transporting 3)
- ARID4B (AT-rich interaction domain 4B)
- NUP133 (nucleoporin 133)
- OPLAH (5-oxoprolinase, ATP-hydrolysing)
- BLK (BLK proto-oncogene, Src family tyrosine kinase)
- CASP3 (caspase 3)
- SMNDC1 (survival motor neuron domain containing 1)
- OXA1L (OXA1L mitochondrial inner membrane insertase)
- ACSBG1 (acyl-CoA synthetase bubblegum family member 1)
- COLGALT2 (collagen beta(1-O)galactosyltransferase 2)
- ATOX1 (antioxidant 1 copper chaperone)
- AKT1 (AKT serine/threonine kinase 1)
- HILPDA (hypoxia inducible lipid droplet associated)
- LYRM1 (LYR motif containing 1)
- ATP6V0C (ATPase H+ transporting V0 subunit c)
- CCNC (cyclin C)
- CHD3 (chromodomain helicase DNA binding protein 3)
- IFNA14 (interferon alpha 14)
- CDV3 (CDV3 homolog)
- CAPNS1 (calpain small subunit 1)
- ILRUN (inflammation and lipid regulator with UBA-like and NBR1-like domains)
- CAMK2B (calcium/calmodulin dependent protein kinase II beta)
- DFFA (DNA fragmentation factor subunit alpha)
- CAPRIN1 (cell cycle associated protein 1)
- FERMT2 (FERM domain containing kindlin 2)
- CROCC (ciliary rootlet coiled-coil, rootletin)
- MYL9 (myosin light chain 9)
- RFX5 (regulatory factor X5)

Set: CPC013 VCAP 6H-BRD-K68202742 (trichostatin a)-10.0
